# PRKCD knockdown 96h HCC515

Organism: Homo sapiens
Source: Enrichr library L1000 Kinase and GPCR Perturbations
Set type: genes differentially expressed after knockdown, knockout, mutation or overexpression of the named gene
Resource: https://clue.io/

Up-regulated or higher (300):
ABCD1, ABHD17B, ABL2, ACOT11, ACSBG1, ACSL6, ADAM17, ADAMTS9, AFF1, AKIRIN2-AS1, ALPI, ANKMY1, ANKS1B, AOC2, APAF1, APC, ARHGAP29, ARHGEF17, ART1, ASIC1, ATP1B2, ATP6V1G2, B3GALT5, BAK1, BECN1,
BLCAP, BRF1, BTN3A1, CA5A, CACNA1F, CACNA1G, CASP2, CBARP, CBLN1, CBX8, CC2D1A, CCDC170, CCDC33, CCDC40, CCR8, CCT8L2, CD28, CDK5R2, CEP162, CEP250, CFAP44, CGRRF1, CHPF2, CHST8, CLCN2,
CNNM1, CNOT9, COA7, CRH, CROCCP3, CRTAM, CTAGE11P, CTNND2, CYP2F1, DCAF15, DCAF17, DGKE, DGKG, DHDDS, DHRS7, DNAH3, DNAJA1, DNAJB1, DNM2, DPP6, DTNB, EGFL6, ELL2, EPB41L1, EPB41L4A,
ERCC8, ERMAP, EXOG, EXOSC2, F8, FAABTP, FAM120C, FAM131B, FAM168A, FAM215A, FASLG, FBXO41, FBXW4P1, FCF1, FKRP, FLJ11292, FLJ11710, FTSJ1, FUT7, GABARAPL3, GABRA6, GABRB2, GADD45GIP1, GAGE1, GLUD2,
GLYAT, GNAS, GOLGA2P5, GORASP1, GP6, GPR107, GPR32, GREM2, GRIA4, GRM1, GRM7, GTSE1, GYPE, H2AC18, H2BC3, H2BC7, H4C5, HCRT, HDAC2, HDAC6, HESX1, HPS1, HS6ST1, HSD3B1, IDI2-AS1,
IDUA, IFT27, IKZF1, IL6R, ILRUN, INTS3, IRF4, JAK3, KCNF1, KIF25, KIF25-AS1, KPNA3, KRABD4, KRT19P2, LETM1, LILRP2, LIMD1, LINC00474, LINC01711, LMO1, LOC100128640, LOC100130741, LOC100131532, LOC100134713, LOC440792,
LY6G6E, LYRM9, MAGI1, MAMLD1, MAPK8IP3, MAT2A, MAU2, MED18, MEF2D, MEGF6, MFGE8, MMP27, MPC2, MRM1, MRPL34, MRPS11, MRS2, MSL3, MTF1, MTSS2, MVK, MYF5, MYLK, MYT1L, N4BP2L2-IT2,
NAA40, NAB1, NCK2, NCR1, NEK4, NME1, NPAS3, NPHS1, NPTN, NPY2R, NR3C1, NTN3, OPA3, OPRD1, OR7A17, OR7E24, ORAI2, PCDHGA8, PCYT2, PDE4DIP, PFDN2, PFKFB1, PGP, PIK3R3, PITPNA,
PKDREJ, PKLR, PLA2G2E, PMS1, POFUT1, POFUT2, POLB, PPP2R5A, PRB4, PRKACG, PSMD5, PTENP1, RAB2A, RAB33B, RAD51D, RAPGEF1, RAPGEF2, RBCK1, RCVRN, RDH5, REPS1, RFXAP, RGS12, RHEB, RNF122,
RNF185, ROPN1B, RRP9, RTF1, RUNX1, SAP30L, SCAND2P, SCARB1, SCIN, SDHB, SELP, SEPTIN4, SHH, SLC12A3, SLC12A9, SLC17A5, SLC18A3, SLC2A11, SLC30A10, SLC4A5, SLC67A2, SNCG, SNHG20, SOX2, SRGAP3,
ST8SIA5, STAT2, SYDE1, TAAR2, TAFAZZIN, TBX19, TCL6, TECPR2, TF, TIMM8A, TLN2, TMEM50A, TMUB2, TOR1B, TPM1, TRAFD1, TRAK1, TRBV10-2, TRIO, TRMT1L, TRPM3, TRPV4, TRPV5, TTLL5, TUBGCP4,
UBAP2L, UBE2D2, UBQLN4, UCK2, USP22, UTP6, VCPIP1, VPS26C, VPS53, WDR48, WNT3, WRNIP1, WWC1, YIPF1, ZBTB44, ZBTB7B, ZNF202, ZNF205-AS1, ZNF224, ZNF44, ZNF460, ZNF484, ZNF75D, ZSCAN2, ZZEF1

Down-regulated or lower (300):
DCHS2, LTBP4, ICAM5, KRTAP2-4, EMSY, LUZP4, RPS24, HTR7, GLRA1, SNRPA, RMND5B, ALKBH4, GPR45, ERN1, SEMA4C, ALDOAP2, BRD7P3, SLC22A14, EPB41L2, HNF1A, CDC40, PSMC5, HLA-DQB2, MAP2K7, MGAT5,
CYP2A7P1, CHRNA4, PTPN1, FZR1, LOC100131825, FGF22, SPAG7, TPT1, TFAP4, RHO, RPN1, RPS4X, ZCCHC14, POLR2C, LRFN3, LOC100506469, COX7C, RPS20, POM121L2, NSUN5P2, LOC100506571, LARGE1, ATG13, PRPS1L1, PAPSS2,
LRCH3, GSK3A, ULK2, CREBBP, ARVCF, MPPED1, SH2D3A, L3MBTL1, ARHGEF16, PBOV1, HOXD10, MUC3B, IRGC, PBX2, LFNG, TNR, SLITRK2, FOXP3, KLHL25, KREMEN2, NUBP1, GPR50, HUS1, TBX5, TACR1,
PHF24, MCPH1, DKFZP434A062, CYLC1, CDK10, MASP1, WDR25, ELL, TCP10L3, RPS17, ALLC, IL23A, HOXD9, NACA, ADAM18, GNAT1, MYCBP2, P2RX3, EPCIP, PITPNB, CCKAR, PCDHA10, MBL1P, KDM4D, RPL34,
NAA80, PTPN6, RPS3A, CABYR, GABRG3, SMO, PYGO1, FSTL4, PRRG3, DUX1, RGSL1, TSSC4, CTC1, CRHR1, LIG4, SSNA1, LOC284244, PRKAG2, DNAH2, IDS, RGS6, RAX, TTC23, TRPV1, KRT75,
RPS6, GRIN2A, CPNE7, KLF17P1, E2F4, EYA3, NEUROD6, UBE2I, ACRV1, CMKLR2, KCNJ4, PPP3CB, RBP3, HEYL, SERGEF, RNASE2, ZNF276, DYRK1B, PRKCD, AMELY, RTEL1, DDX47, TEX13B, SLC33A1, COL4A3,
CLDN14, GPATCH1, OR12D2, LSM5, CNGB1, MTNR1B, CEP192, CRHR2, SHB, LOC730227, KRT84, GLP1R, BEST1, ARB2A, DPY19L1P1, BMP3, IFT122, MTOR, PCDH17, ZFYVE9, BOK, RPS18, CCIN, HOXC13, ZNF444,
PTPN21, NEURL1, PLOD3, HOXA2, PRDM16, ANTXR1, PPARD, FGF23, POLL, GJD2, ZNF76, GCK, CCDC28B, TMEM80, C13ORF41, BRS3, CDKL1, PANK4, LOC100129648, IQCB1, CPLANE2, VPS28, FETUB, KIR2DL1, CTCF,
CCDC87, COQ7, SSTR3, SCN2B, NR0B1, STK3, ECE1, PCYT1A, FN3KRP, IGH, LOC100130331, PRKN, TUB, TCF7, APOC4, LOC100294145, RPL32, MLL4, H3-4, RPL22, C22orf31, WNT8B, MAPK11, NEU3, FNDC8,
GRM4, NOL12, BMP10, GDAP2, NACA2, SNCA, OR1F2P, ZNF79, SLC19A4P, PAX3, BAIAP3, KCNC4, MYH15, ADRB3, GJA8, LOC100507284, INCENP, DOCK5, SCNN1G, INTS14, PPY2P, THRAP3, LIM2, IFT38, MTHFR,
AMBN, KPLCE, HOXD13, CEACAM3, DHX58, SIRPB1, KCNK15, ZIC4, CRYGC, NHLRC2, INO80D, RGR, KIF5A, IL36A, PSG11, FOXN1, TOE1, MTARC2, ZNHIT6, PAPPA2, NT5C, PAGR1, GP9, KIF24, LYZL6,
MAML3, LOC100287483, ERCC3, FOXL1, SPACA1, WDR59, TRIM62, YBX2, PPFIA2, PCGF1, PRMT8, RPL7, TCP11, SEMA7A, FN3K, CLDN9, CGGBP1, TBX4, RBPJL, GIPR, PDAP1, TERF2IP, RPL7A, CDK5RAP2, BUB1
